# CPC006 A375 6H-hki-272-10.0

Organism: Homo sapiens
Source: Enrichr library LINCS L1000 Chem Pert
Set type: genes differentially expressed after treatment with a drug or compound
Resource: https://clue.io/

Up-regulated or higher (50):
DECR2, AGO2, CBLL1, ATP6V0E1, CBFA2T2, ZNF586, DICER1, TBC1D1, MRM1, HSP90B1, RELB, IL17RC, LAP3, BATF, ITGB3, ARFGAP1, WASHC3, ARID4B, NOTCH1, IGHM, CDC20, HUNK, AKR1C3, PHGDH, YME1L1,
FSD1, ERG, CCL25, NR3C1, ANP32E, DSG2, KAT8, CDH3, PSMB5, RARB, TRPM3, PTK2B, SLC27A3, ST3GAL6, MYCBP2, ASRGL1, PAX8, ELAVL1, JAG2, EVI5, HUS1, DLGAP4, TRIM13, CHAC1, ERO1A

Down-regulated or lower (36):
- APPBP2 (amyloid beta precursor protein binding protein 2)
- EGFR (epidermal growth factor receptor)
- ABCC8 (ATP binding cassette subfamily C member 8)
- ASIC2 (acid sensing ion channel subunit 2)
- HLA-DMA (major histocompatibility complex, class II, DM alpha)
- MBOAT7 (membrane bound acylglycerophosphatidylinositol O-acyltransferase MBOAT7)
- LPGAT1 (lysophosphatidylglycerol acyltransferase 1)
- ATXN7L1 (ataxin 7 like 1)
- AP1M2 (adaptor related protein complex 1 subunit mu 2)
- NPRL2 (NPR2 like, GATOR1 complex subunit)
- ARHGAP25 (Rho GTPase activating protein 25)
- PIP4K2B (phosphatidylinositol-5-phosphate 4-kinase type 2 beta)
- CIB2 (calcium and integrin binding family member 2)
- ADCY2 (adenylate cyclase 2)
- PTPN1 (protein tyrosine phosphatase non-receptor type 1)
- LINC01565 (long independently transcribed non-coding RNA 1565)
- ATF7IP (activating transcription factor 7 interacting protein)
- HESX1 (HESX homeobox 1)
- POP4 (POP4 ribonuclease P/MRP subunit)
- STAT5B (signal transducer and activator of transcription 5B)
- H2BC8 (H2B clustered histone 8)
- B4GALT7 (beta-1,4-galactosyltransferase 7)
- BLOC1S1 (biogenesis of lysosomal organelles complex 1 subunit 1)
- BAHD1 (bromo adjacent homology domain containing 1)
- RPN1 (ribophorin I)
- MTERF3 (mitochondrial transcription termination factor 3)
- CD33 (CD33 molecule)
- GCAT (glycine C-acetyltransferase)
- CDKN1C (cyclin dependent kinase inhibitor 1C)
- CDK5R1 (cyclin dependent kinase 5 regulatory subunit 1)
- DHRS2 (dehydrogenase/reductase 2)
- HDAC6 (histone deacetylase 6)
- HROB (homologous recombination factor with OB-fold)
- BCAT1 (branched chain amino acid transaminase 1)
- CA4 (carbonic anhydrase 4)
- CHN2 (chimerin 2)
